Silenced gene: WDR24
Species: Homo sapiens
Database: CM4AI KOLF21J CRISPRi Gene Perturbation Atlas, Harmonizome

Up-regulated genes (277):
ABCG1, ACE2, ACOT1, ACTL10, ADAM33, ADAMTSL2, ADGRG1, ADGRG3, ADH1B, ANKLE1, ANKRD33, ANXA13, AOC1, AQP6, ARHGAP40, ARL13A, ARL5C, ARR3, ATP1A3, ATP2C1, BAIAP3, BCAR3, BNC1, BTC, C1orf167,
C20orf202, C2orf78, C3AR1, C6orf118, CACNA2D4, CALD1, CAPN9, CCDC18, CCDC190, CCDC198, CCDC83, CCDC88B, CCER1, CD27, CD300A, CD6, CDH17, CDH8, CDKN2B, CEBPE, CEMP1, CFAP99, CFHR5, CFP, CLDN22,
CLEC4D, CLIP4, COL2A1, COXFA4L2, CRYBA1, CSTL1, CXCL2, CXorf65, CYP2C8, DAW1, DHX38, DIRAS2, DIRAS3, DLL4, DNAAF19, DOHH, DRC4, DSG1, EDF1, EFCAB12, EGR2, ELFN2, ENPP3, EPPIN, ERVW-1,
ETV7, FADS6, FAM131C, FAM151A, FAM216B, FAM240A, FAM43B, FAM81B, FAM90A1, FASN, FCRLB, FKBP2, FKBP8, FOXN4, FOXP3, FRA10AC1, GAB2, GABRA6, GABRB1, GABRG2, GAPDH, GAREM1, GEMIN4, GLB1L, GLOD5,
GMNC, GNAT3, GOLGA8M, GPNMB, GPR33, HACE1, HCN1, HGF, HLA-DMB, HLA-DPA1, HLA-DQA1, HOOK1, HPGDS, HSDL2, HSF5, IER5L, IFNE, IL19, IL34, IMPG2, INSL3, INTS3, IRF7, IRX3, ISL1,
ISLR2, ITIH6, ITSN2, IZUMO1, JRKL, KCNH3, KCNK3, KCNT1, KHDC4, KRT222, L3MBTL4, LCP1, LECT2, LEP, LGALS2, LIPH, LOC124903233, LTB4R2, LYAR, LYL1, LYPD5, MAGED4, MEIS1, MEX3A, MIA,
MINAR2, MINDY2, MOB4, MORN5, MRPS33, MYL10, MYL5, MYO16, MYOT, NCF1, NEURL3, NLN, NMUR1, NOD2, NOTUM, NUP133, NUTM2B, NUTM2D, OPRK1, OPRM1, OR13A1, OR14A2, OR56A1, OR56B1, OR56B2,
OR8D4, ORAI2, OVCH1, PABPC1L2B, PAX6, PCARE, PCDHGA2, PDE7B, PDILT, PFDN2, PGLYRP1, PHC2, PHYHIPL, PIWIL1, PKN1, PLCB3, PNLIPRP3, PP2D1, PRDM1, PRH2, PRM1, PRR35, PSMD11, PSMD8, PTGER4,
PTGFR, PYHIN1, RAB27B, RABEPK, RHCG, RIMBP2, RIMS2, RNF17, RNF222, RPL3, RPL34, RPS16, RPS24, RPS25, RSU1, RTL6, S100A2, SCMH1, SCN3A, SCPPPQ1, SFN, SH3TC2, SLC16A6, SLC25A46, SLC25A5,
SLC26A9, SLC35F6, SLC38A12, SLC39A1, SLC6A2, SLX9, SMIM47, SMPD3, SPAAR, SPACDR, SPATA31G1, SPI1, SPMAP1, SPSB3, SSTR5, STAB1, STK32C, STPG3, TAF4B, TECR, TEK, TEKT1, TEX101, TGM4, TIE1,
TMC2, TMC8, TMEM145, TMEM179, TMEM275, TMOD4, TMSB10, TOMM6, TRADD, TREX2, TTLL13, TXNDC2, UBE2U, UCHL1, VN1R1, VTCN1, VWA7, WDR93, WFDC13, WIZ, XPNPEP2, YTHDF1, ZBBX, ZNF436, ZNF830,
ZNG1C, ZSCAN20
